NEK9
Homo sapiens, Harmonizome dataset LINCS L1000 CMAP CRISPR Knockout Consensus Signatures

NIMA-related kinase 9.  (NCBI Entrez Gene Database, 91754)

Link: https://ncbi.nlm.nih.gov/gene/91754
Set type: gene perturbation
Association: gene-gene associations by differential expression of gene A following perturbation of gene B
Measurement: gene expression by L1000 assay

Increased expression (248):
RPS4Y1, BEX3, COL4A5, ACKR3, SOX11, AKR1B10, GNAS, ZEB1, NRCAM, SLC39A14, REEP1, TNC, FCGBP, RTN2, TUBB2B, EIF1AY, STC1, NOVA1, KDM5D, NCAM1, SCD5, CADM1, SFRP1, CES1, ABAT,
TGFBI, RAI14, SELENOP, ZIC1, GOLGA8A, GRIA2, CHI3L1, LEF1, PON3, HMGCS1, BMP7, MAOA, IL13RA2, DES, LPP, APBA2, PCSK1, CITED1, SYNM, IGFBP5, NDFIP1, EPB41L3, PDLIM3, ELOVL5, PIP,
HACD3, APOB, ADGRL3, PLOD2, NOTCH2NLA, BASP1, NEFM, CD14, INHBB, HLTF, RHOBTB3, BCHE, ENAH, MSRB1, PTGER4, HMGCS2, TNFSF10, RTN4, SOBP, APOD, SLC1A3, CLPX, SCG5, CNR1, PAM,
PPP2R5E, MTF2, NAMPT, ACTG2, DUOX2, PIGB, FHL1, ALAS1, ITGB2, CLEC2B, CXCL14, FEM1B, KPNB1, PPP2R3A, GATM, LRRN3, PHACTR2, CREG1, UGT2B28, IL6, SLC25A14, CHI3L2, CPE, REV3L, LAMC1,
ATXN7, KIF5B, CTSZ, IFT57, ARID4B, SDC3, FGL2, AIM2, DYNC1LI2, LMO3, ORM1, DIO1, DYNLL1, CPVL, MAPK6, GGH, MAN2A1, LRP4, AZGP1, TUBA4A, DDX3Y, NFATC1, CXCL9, APOA1, MPPED2,
KMT5B, CKAP4, DMD, TENM1, TMEM158, SNX1, CTSG, USP13, GNG12, SNX7, DPP8, BAG3, CXCL5, SLC2A5, SLC7A7, DEFA5, RUFY3, ATP2B4, FNDC3A, SEMA3C, IGHMBP2, PCDH9, SETBP1, PRKAR1A, C1S,
RAB6B, CHRNA1, CSDE1, AGT, NLGN4X, ENTPD4, PELI1, NAV2, DCHS1, RUBCNL, CNN1, AKR1C1, PLPP3, HSPB8, ERBB4, IKBKE, P2RY13, LORICRIN, EHHADH, ANKRD10, TENT5A, TMEM45A, EIF5B, SH3BGRL, GALNT2,
TBC1D9B, SPINK2, SMTN, LOC283683, IGF2BP3, CASQ2, RNF128, CLC, PMEL, NUSAP1, SGSM2, PTPRZ1, VSIG4, REXO2, H2BC12, HDC, FAM216A, CD99, TXNDC9, ACTC1, ALDH3A1, KDM3A, GAP43, PCDH17, KIF14,
DPYSL4, PMM2, PDLIM1, AKR1C2, SV2A, TG, CHGB, COL4A6, ARHGAP45, ABCD3, INSM1, SNX10, FAM114A1, KCNJ16, NBPF10, FABP1, JAM2, SOD3, IGSF1, DSC1, SERINC1, NINJ1, LRP1, OXTR, SMARCA2,
EHBP1, HEY1, COL9A2, MIR22HG, DENND2A, SHOX2, CASP10, PGF, GAL, TYRP1, DSC2, RTL8C, CBX6, SNX4, SGCG, CNOT7, TRIB3, SPON2, TMEM255A, CALML3, SEC62, UBE4A, UBE2E1

Decreased expression (250):
ADIRF, IFI6, IFITM1, KLK6, KLK10, EIF2S3, CD9, MNAT1, HERC6, KRT19, IFI44L, KRT18, IFIT1, BGN, S100P, MUC5B, MUC16, IFI27, THBS2, CLDN10, MSMB, SLC44A4, BST2, MDK, HNRNPL,
GPRC5A, CRABP2, OAS3, CRIP1, SLC35F2, LCN2, ELF3, APOBEC3G, CAMK2N1, CASP2, RGS4, IFI44, SLC39A8, OASL, DEFB1, IRF7, ZNF185, OAS2, NQO1, LY6E, CCN2, ITM2C, GPX1, TMC5, XIC,
PLAAT4, COL11A1, IGLL1, VCAM1, FXYD3, RAB40B, PSMB8, HSPA8, SMAD6, PTK2, LGALS1, SLC14A1, SCGB2A1, USP18, ALDH1A3, TJP2, CLEC11A, GMPR, IFIH1, AEBP1, MX1, COMP, HERC5, KLK11, SCNN1A,
PRPF4, NR2F1, EZR, THBS1, DHRS3, AMIGO2, CCP110, NUTF2, POLR2I, PLAAT3, H1-2, ENC1, CA2, MCOLN1, MYRF, LAMP5, S100A4, NPIPB3, UPP1, MMP7, PAPSS2, IFIT3, SMAD3, MYBL1, GSTP1,
VDAC1, COX7A1, ISYNA1, ACAT2, EDN1, BANK1, IFIT2, MPC1, EPCAM, STEAP1, NSDHL, CETN2, NBL1, ICAM2, SST, CYP4B1, TMPRSS4, EIF5A, CYB5R2, GID8, ISG15, PHLDA1, ESRP1, MSLN, RTP4,
WASHC4, PYCARD, SH3YL1, ARHGAP26, SRC, DKK1, LTF, RARRES1, PUF60, NVL, TPM2, NPR3, LAGE3, MRPS16, SERPINA5, PLPP2, SERPINB9, ITGA4, ENG, KLK8, SMC1A, CLMN, ADGRG2, VPREB1, SSR3,
PDP1, GABRP, RSAD2, ERI2, SMAD7, ALDH5A1, HBB, ACSM3, MRS2, BLVRB, LGALS3, CD69, MAL, CCL5, IFITM2, BLNK, AKR7A2, PSMB9, GPI, FXYD2, MMP11, KAZN, NPY, THY1, HOXB2,
IL7R, AP3S1, IFIT5, EAF2, TSPAN1, RIGI, TRIB2, DSCC1, ALDH7A1, NDUFB7, EEF1D, HOXB6, SDF2L1, SAMD9, CYP1B1, CTSW, IMPDH2, TMEM97, CYBA, NKG7, IFITM3, ACP5, CFLAR, CYP3A5, PDIA4,
ISLR, COLEC11, HMGB3, DAZAP2, INAVA, H2AZ2, BPGM, GABRE, CITED2, CD58, NFKB2, DNAJC15, H2BC5, C8orf33, NUDT4, BSG, MGP, RANBP1, SMARCD2, PTGER2, CCK, SLC1A1, LGALS13, GLRX5, EPB41L1,
ACTA2, SAP30, SLC6A8, PTGIS, CFB, CTBP2, TGFA, PDIA6, LTBP2, NR2F6, GNLY, PAK1IP1, BCR, SMURF2, SYT1, KRT7, COL10A1, RNF167, SULF1, MFAP3L, PCTP, NDUFA7, MARCKSL1, ANPEP, MYB
